Organism: Homo sapiens
Source: Harmonizome dataset Carcinogenome Chemical Perturbation Carcinogenicity Signatures
Set type: small molecule perturbation
Association: gene-small molecule perturbation associations by differential expression of gene following small molecule perturbation
Measurement: gene expression by L1000 assay

Increased expression (31):
- CHN1 (chimerin 1)
- NUDT9 (nudix hydrolase 9)
- HERC6 (HECT and RLD domain containing E3 ubiquitin protein ligase family member 6)
- NOSIP (nitric oxide synthase interacting protein)
- CBR3 (carbonyl reductase 3)
- EGF (epidermal growth factor)
- ARL4C (ARF like GTPase 4C)
- KCNK1 (potassium two pore domain channel subfamily K member 1)
- CCL2 (C-C motif chemokine ligand 2)
- APBB2 (amyloid beta precursor protein binding family B member 2)
- EZH2 (enhancer of zeste 2 polycomb repressive complex 2 subunit)
- JADE2 (jade family PHD finger 2)
- NSDHL (NAD(P) dependent 3-beta-hydroxysteroid dehydrogenase NSDHL)
- PSMB8 (proteasome 20S subunit beta 8)
- ADAT1 (adenosine deaminase tRNA specific 1)
- ANO1 (anoctamin 1)
- CCNC (cyclin C)
- NUP85 (nucleoporin 85)
- TLR4 (toll like receptor 4)
- CHSY1 (chondroitin sulfate synthase 1)
- SPTAN1 (spectrin alpha, non-erythrocytic 1)
- TRIM32 (tripartite motif containing 32)
- KLHL9 (kelch like family member 9)
- PSME2 (proteasome activator subunit 2)
- ARL5A (ARF like GTPase 5A)
- XPO1 (exportin 1)
- MSRB1 (methionine sulfoxide reductase B1)
- PPP2R5E (protein phosphatase 2 regulatory subunit B'epsilon)
- OSBPL11 (oxysterol binding protein like 11)
- LSM6 (LSM6 homolog, U6 small nuclear RNA and mRNA degradation associated)
- SLC25A46 (solute carrier family 25 member 46)

Decreased expression (49):
CCNB2, TIMM9, CD320, CDC20, PCNA, CISD1, VDAC1, HSPA8, SUPV3L1, OXA1L, GATA1, PKIG, TBX21, SPDEF, GBX1, ADM2, ARHGAP22, CLTB, CPNE7, HEYL, CACNA1H, SPTBN4, HSF4, FOS, SLC7A5,
DNASE1L2, FAM53B, KIFAP3, ST6GALNAC2, CA7, SYNGR3, EVC, SLC13A4, SUSD6, TAF1, MEPE, CLDN11, FHL2, IL13, NVL, LYZL6, TBXT, ZBTB7B, CD48, PDE1B, PCBP4, TTLL1, PSTPIP1, MACROH2A2

Gene list: CRCGN008_HEPG2_24H:P18
3,3'-dimethylbenzidine.2hcl 1.26 um perturbation at 24 h in HEPG2 (Carcinogenome)
